Organism: Homo sapiens
Source: Enrichr library HDSigDB Human 2021
Set type: gene signatures collected for Huntington's disease research
Resource: https://www.hdinhd.org/

Genes (22):
ASB13 SLC38A1 CHGA INA AKAP6 TPBG VAMP1 NEFM ANK1 NEFH SV2C SLC17A6 PVALB HSPA12A PCP4 HADH ADAM23 SCN1B ATP1A1 SMYD2 FGF9 SLC25A12

Set: PVALB Interneuron Gene Module M6 From Cerebral Cortex PMID18849986
Study: PMID:18849986
